Organism: Mus musculus
Source: Enrichr library TF Perturbations Followed by Expression
Set type: genes differentially expressed after knockdown, knockout, mutation or overexpression of the named gene
Resource: http://www.ncbi.nlm.nih.gov/geo/

Up-regulated or higher (179):
A4gnt Abra Acot6 Adamts15 Adra1b Ahsp Apba1 Apobec2 Axin2 B3gnt4 B4galnt3 Bdnf Brca2 Casp14 Cavin4 Ccl24 Ccl8 Ccnj Ccr3 Cd5l Cdc42bpg Cdca7 Cdo1 Cenph Cenpi
Cgas Chaf1b Cldn10 Clec10a Clps Clvs1 Cma1 Col24a1 Cpa3 Cryba1 Ddias Ddx23 Defa3 Defa4 Deup1 Dnah8 Dnajb8 Dtl Dus4l E2f4 Eme1 Ephb3 Exo1 Fam222a Fmo1
Foxred2 Fut9 Fxyd2 Fxyd4 Gapt Gipc3 Gjb5 Gjd3 Gpc2 Gpr83 Greb1 Grifin Grn Gsta3 Gtse1 Gtsf1 H1f1 H1f5 H2ac13 H2ac4 H3c1 Hhip Hopx Hormad1 Hoxd10
Hoxd11 Hoxd13 Hpn Htatsf1 Il13ra2 Kcnj16 Kcnmb2 Kcnq3 Rbp2 Kif18b Kifc1 Krt16 Krtap21-1 L3mbtl2 Lars2 Lct Lgr5 Lix1 Lmnb1 Lsr Mageb5 Mcc Mex3a Mlxipl Mnx1
Ms4a10 Myh2 Myh8 Naa20 Ncapg Neil3 Ngf Npb Npy1r Nr1i3 Hrg Nxpe2 Osr1 Otor Padi4 Pdzd9 Pgk2 Pi16 Pkp1 Pla2g2a Pla2g4c Plaat5 Plppr4 Pnliprp1 Pnliprp2
Prss41 Psrc1 Pthlh Ptpro Rab44 Rad54b Rcor2 Reg4 Rfx2 Rmrp RNA28S5 Rnf32 Rnf43 Rtbdn S100g Scnn1g Serinc4 Sh3rf2 Skor1 Slc30a2 Slc34a2 Slc6a12 Slc6a7 Sln Snord33
Spag5 Spink4 Sprr4 Spta1 Ssb Stk39 Stra6 Sult1e1 Sypl2 Syt10 TCTE3 Tex101 Tex15 Tg Tgm5 Ticrr Tmem91 Tmprss13 Tnfrsf25 Tnnt2 Tnnt3 Trdn Trim55 Trpv3 Trpv6
Uhrf1 Usp49 Vps51 Zmynd10

Down-regulated or lower (252):
A2m, Aadac, Abca12, Acacb, Acod1, Acrv1, Adam18, Adamtsl2, Adcy2, Adgra1, Adh4, Adora2b, Adra2a, Ak4, Alpi, Angpt1, Angptl4, Ankrd34b, Arg2, Arl11, Arl14, Art4, Asb4, Atf6b, Atp2b3,
Bhmt, Bhmt2, Ccdc162, Ccdc85a, Cckar, Ccl20, Ccl3, Ccr7, Cd160, Cd96, Cdh10, Cfap61, Ch25h, Chrdl2, Chrna4, Chrna5, Cimap1c, Clvs2, CMAHP, Col28a1, Colec10, Cpa4, Cpne8, Crisp3, Cst11,
Cst6, Cxcl10, Cxcl11, Cxcl9, Dbp, Ddx43, Dhrs9, Dio2, Dio3os, Disp3, Dmgdh, Dmp1, Dmrta1, Dnah17, Dnah2, Dpys, Dscam, Dusp29, Eda, Elovl4, Emp1, Eppin, Erc2, Erich3, Esm1,
Etv5, Eya2, F2, F2rl3, Fabp1, Fabp2, Fads6, Fam167a, Fcmr, Fcrl1, Ffar4, Fosl1, Fpr1, Galnt13, Galr1, Gcsam, Gem, Gja10, Gng4, Gp9, Gpat3, Gpr27, Gpr39, Gpr6, Grip1,
Grip2, Hkdc1, Hmgcs2, Hsd17b13, Hsd3b1, Htr1d, Htr2b, Htr2c, Htr5a, Htr6, Htr7, Ido1, Ifng, Igfals, Il12b, Il1rn, Il6, Isl2, Isx, Kcne2, Kcnip1, Kcns1, Klhl40, Krt6b, Krt71,
Krt75, Lhfpl5, Lilra5, Lkaaear1, Lrrn1, Lrtm2, Ly6g6c, Lypd3, Lyzl6, Magea5, Meig1, Mfsd6l, Mgat4c, Mmp10, Mmp13, Mmp3, Ms4a1, Ms4a5, Msc, Myadml2, Mybpc3, Mybph, Myl7, Myom2, Myot,
Nags, Nanos3, Nol4, Nos2, Nr1d2, Nrg1, Nrn1, Nts, Nudt10, Olfml2b, Padi2, Padi6, Pax7, Pcdh15, Pcdhb10, Pcsk5, Pdgfb, Ggt1, Phox2b, Plet1, Pln, Plppr5, Ccn3, Pof1b, Pou2f3,
Prap1, Prkg2, Prr5l, Pspn, Ptk6, Ralyl, Ranbp17, Rasgef1c, Reg3g, Cck, Snurf, S100a8, S100a9, Cabp1, S1pr4, Sarm1, Sds, Scgb2b2, Scgb3a1, Serpind1, Spp1, Shh, Six2, Slc10a2, Slc10a6,
Slc13a1, Slc16a8, Slc22a6, Slc3a1, Slc47a1, Slc51a, Slc51b, Slc6a15, Slc9a3, Sntg1, Spata18, Spesp1, Spmap2, Sprr1a, Sptssb, St3gal1, Steap4, Styxl2, Syce1, Tas1r2, Tas1r3, Tcf23, Tekt1, Tex12, Tff2,
Tfpi2, Tmem139, Tmem190, Tmigd1, Tmsb15a, Tnf, Tnfsf8, Tpd52l1, Tph1, Trex2, Trim29, Ttc21a, Ubash3a, Ubd, Ucn2, Ugt1a1, Unc79, Usp50, Vnn1, Vsig2, Vstm2a, Wfdc12, Wnt5a, Xcl1, Zfhx4,
Zic4, Znrf4

Gene set: ATF6B KO MOUSE GSE35651 CREEDSID GENE 2659
Study: GSE35651
